A549 DIVALPROEX SODIUM 1ΜM 24H
Homo sapiens, Enrichr library Sciplex Drug Perturbation Signatures 2025

Set type: genes differentially expressed after treatment with a drug or compound
Resource: https://jaspar.elixir.no/

Up-regulated or higher (499):
CAMKK1, TBC1D5, ERH, TMEM63B, LEPROT, WDR72, MYLK, SAE1, PACSIN2, MED27, NAT8, DNAJC13, RILPL1, RTN4, MKNK2, SLCO3A1, ATP6V0A1, ICE2, BORCS5, PSD3, IP6K2, PSMA2, POFUT1, PLPP1, STAT3,
DSTYK, ATP6V0D1, HIBCH, SRGAP2, COPB1, KRT4, CCND1, RPS20, PCLO, GAPDH, ADNP, ANKRD12, ZNF710, GPR39, SMG6, MARCHF7, DIXDC1, MYEOV, MTA3, KRT8, NFE2L2, DBF4B, SNRPD2, KIF3C, YAP1,
FRK, TOP1, PFKFB3, CARHSP1, KIF18A, DNM1, SEC14L1, SEC61A1, REEP3, SAFB2, GNPDA1, ANKIB1, SLC39A6, TCF12, PPM1G, PPARG, SREBF1, SERBP1, RCAN2, PRKCA, MANF, CPEB2, PACS1, S100A10, DPP3,
CD55, GPRC5A, KATNBL1, ARID1B, ATRAID, RABEP1, OXR1, CDKL5, PSME4, UBASH3B, SPG7, FLNB, ARHGEF10L, NDUFS1, RBMS1, CUL5, ATF7, RHPN2, BNC2, PES1, BMERB1, TMEM68, GPSM2, ATAD2B, TP53BP1,
CNTN1, ALG12, RPS6KB1, MAP2K1, IFT52, CBX1, GPBP1, RDH11, LARGE1, FANCC, PPP1CA, ZNF782, CHORDC1, EPAS1, SLC25A5, MRPL40, ETF1, COQ8B, CENPB, FADS2, CNN2, TCF7L2, BCLAF1, CDC42SE2, PBX3,
FAM219B, CEP89, BANP, DYNC1LI2, PMEPA1, VASP, ERP44, ACO1, MCM6, TRAP1, ADAM9, SLC25A37, DCAF10, HNF1A, EIF3M, JAK1, SEPTIN9, CYP24A1, GCLM, CENPT, AKAP13, CMIP, HMBOX1, NONO, CCT3,
NCOA3, CLSTN1, SARAF, PMS1, ROCK2, ZC3H14, MIDEAS, CHD8, ENAH, PHACTR2, MAP3K8, CALM1, FGFR1, CSE1L, RNASEH1, RBBP5, SLC30A9, EEPD1, EIF2S1, MDFIC, RHOC, TJP3, SLC20A2, SVEP1, UGDH,
TCF7L1, CAMSAP2, MMUT, RANBP3, NUMA1, GPC6, UBE2L3, RAB7A, ABHD3, QSER1, HEBP1, ANKRD18A, POTEF, MALT1, DNAAF9, SAMD8, OIT3, UBP1, MINDY2, GNB1, NSA2, KRT19, HMGA1, PTPN12, ACADVL,
CPNE8, PRKCSH, COPZ1, CCND3, AHNAK, INAVA, RNF13, ZDHHC9, LRP10, NRIP1, ANKLE2, SERPINE1, ANXA4, RNF115, NOTCH3, GOLPH3, XBP1, AOPEP, IGSF3, SQSTM1, TM7SF3, CLHC1, GULP1, SMOX, TNRC6A,
AKR1B1, NEDD4, MEGF9, KCTD1, DNA2, SFTPA2, AKR1C3, RTCB, PRKD2, MCMBP, BCAS3, LINGO2, PHF14, ITGB1, SNX24, CAMKMT, N4BP2L2, PSMA5, SS18, R3HDM2, SUMO2, NOL8, TGFB1, PIK3CB, SUCLG2,
PHGDH, ADPGK, MAML3, TGOLN2, POLA1, UBR2, HECW1, DIS3L, AGFG1, ENOSF1, VEZF1, SLC38A2, ZDHHC20, GDF15, SMAP1, RAB10, PLK1, MIPOL1, VPS72, RNF217, PKM, ELF3, ACLY, B4GALT1, NVL,
GCLC, UNC45A, TUBB4B, KSR1, ABCC2, BICD1, TPM4, EPC1, USP28, SLC16A5, DENND4C, EMC10, MTHFD1L, SIPA1L3, HNRNPD, PPP1R13L, CDK19, CYTH1, SLK, KIAA1328, SH3GLB1, ANKRD13C, ZMYND11, LMNA, CLIP1,
METTL15, SRRM1, ACTN4, CDC42BPA, XRN2, ANXA2, PPIB, HMOX1, ASPM, DHX40, MYO1B, NPTN, KATNAL1, CDC25B, NRCAM, RALGAPB, PPP6R3, PBRM1, MYO1E, APEX1, CCNB1IP1, HAUS2, MSN, CLINT1, S100A6,
TRIP11, MISP, USP43, HARS1, SMIM44, TEAD1, SRMS, SLC38A10, KBTBD6, MAP7, ZBTB35, WDR62, RECQL, MICU1, SF3B2, PROCR, NAA25, PSMD1, TMEM50A, MUSK, PDS5B, QRICH1, TNFRSF1A, ASTN2, BRI3BP,
TMCC1, RAPGEF1, ADGRE5, MRTFB, FTL, PTMS, DPP9, TEX2, VEGFB, ELP4, GTF2I, SIK3, ASPH, SLC7A5, DDI2, NPLOC4, ZNF480, SMIM13, ANKRD28, ARAP3, VIRMA, ANKRD17, FBXL18, GPR137, UBE2Z,
ARHGAP32, IRF2BP2, FLNA, CCT4, ABHD2, RHOG, EIF3K, EGFR, ALDH3A1, RTN3, MBD4, SSRP1, NRBP1, KRR1, HAGH, MON1B, RB1CC1, HEATR5A, MPG, SHISA5, APLP2, STK24, PDE3A, ZSWIM6, POMT2,
PTK2, ELF2, STMP1, AGO3, HNRNPF, IDE, PDCD11, ACTR10, SMARCA1, ANKRD11, NF2, CNNM1, LIMK1, BROX, CUX1, MRTFA, PRPF31, CYP4F3, UACA, CSGALNACT1, RAB3D, PARP4, APP, ZDHHC5, TRIP4,
FASN, CUL3, PITRM1, MACF1, ARL4C, PTPRJ, NRG1, ZNF765, TBL1X, TFB1M, PHF21A, PRXL2A, DOCK10, AKR1B10, SLC38A9, GMEB1, POU2F1, MTFR1, TACC2, USO1, LOC112694756, LITAF, UBE4B, CMPK1, P2RY6,
KDELR1, QTMAN, NCKAP1, IGF1R, ALPK2, CLU, MDM2, SAV1, MYO10, ICMT, TRIM4, TNPO2, MKLN1, UCHL5, SNX13, ENO1, NCK2, TXNRD1, EFTUD2, TNFRSF21, TAF3, ACBD6, ZNF573, NHSL1, SLC25A17,
WDFY2, OTUD4, HPRT1, B4GALT5, PSMD11, PDS5A, CDR2, UVRAG, CBFA2T2, IGFBP4, SEMA3C, ANXA1, PA2G4, WNT7B, STX1A, AHCTF1, USP3, TRNT1, PRAG1, RNF103-CHMP3, UBL4A, CNOT10, CHIC1, ABHD17B

Down-regulated or lower (499):
GFPT1, RPL13A, ADAM17, NIN, USP9X, USP54, KIF1B, WDR59, ORAI2, YBX3, MLPH, SYNE2, DYRK1A, PLEKHA5, SPATA17, EXOC6B, CACNA2D1, EIF3A, SMC3, SOCS4, RBM6, PTPN11, CTDSPL, EARS2, AFF4,
GPX2, CEACAM6, WDR20, MGA, AHSA1, TOM1L1, PRPF3, LARP4B, WSB1, PRRC2B, NRP1, LRBA, NFAT5, PDE8A, KDSR, SUPT16H, ACTN1, RPL28, CTDSPL2, SEPTIN6, LIMCH1, VIM, RNF213, FNBP4, GSPT1,
TAOK1, DEK, PDZD8, LTBP1, EIF2B3, HILPDA, PCYOX1, SERINC5, PHC3, PDXK, ATP2B1, PI4KA, ERCC1, CNTNAP3B, ERC1, SCAPER, PPM1B, RAB5A, RPS3, OTUD5, TSG101, NGLY1, IWS1, PCBD2, TGFB2,
MSI2, DERA, PATJ, ACSL3, PRRC2C, PCMTD1, CERT1, EFNA5, MKI67, LGALS3BP, FBXO11, ABLIM1, ATM, CASK, LPP, MARK3, SWAP70, TP53, DENND4A, TSC1, UBE2N, CD99L2, AFTPH, ASH1L, ABI2,
ARFGEF3, LCORL, SLC23A1, SEZ6L2, FGA, CAPZA2, ABCC3, UBA2, EIF3B, RPL7A, CEP170, RPL4, IPO7, HLTF, PRDX5, TCEA1, CSNK2A2, ULK2, LRP12, TAGLN2, SMC6, ELP3, MCM4, NCOA2, LMNB2,
CYB5B, RCOR3, WWOX, FKBP8, AREL1, PUM2, EHBP1, MYO15B, VPS8, MYO1D, TXNDC12, WDPCP, MTCL1, PCED1B, MSH3, IGF2BP3, CUL4A, PBX1, ABCC4, KDM2A, EIF4G3, SRPK2, NOP58, EPB41L4A, CPT1A,
LYRM2, GMCL1, ZZZ3, ATP6AP2, TPM1, SLC12A2, ARL17B, SLC12A6, ZNF609, PHKB, AFG2A, GABPB1, YY1, AP2A2, SVIL, USP32, LLGL2, INPP4B, UCK2, PHLPP1, TMEM63A, ELMO1, PDE10A, CD109, RPLP1,
STIP1, TRA2A, CWF19L1, EXOC4, RAB3GAP2, AHI1, PDE7A, FGB, KIF13A, NUDT5, SIGMAR1, YAF2, CTCF, RPL32, SIK2, PICALM, CKAP4, IMMP2L, PDIA3, EPC2, RPS11, SEC22C, ZBTB20, RUSC2, ST6GAL2,
MED12, EXOC6, CNKSR3, SDCCAG8, MAP4, DENND1A, FNDC3A, TUBD1, BTBD1, UNC13B, RACK1, KYNU, P4HB, FAM107B, SEMA4B, DDB1, MUC5B, KRIT1, AKAP12, NCOR1, FCGBP, GNAQ, HSP90AA1, PLA2G4A, PDIA4,
ALDH1A1, FAF2, DSG2, WDFY1, GPHN, TPCN1, ROCK1, CNTNAP3, MLLT10, TPI1, AFF1, KIAA0232, ANKRD44, DHX57, NBEA, FBXW7, VPS51, USP34, EIF5AL1, CCDC91, PTPRA, ZNF33A, VPS13B, CACNA1D, FRMD3,
GSK3B, CP, HIBADH, OPHN1, CLIC1, PKD1, TTC17, ZKSCAN1, SNRPA, NARS2, MRPL13, CPLX2, BMPR1A, WWP2, CALR, AKT3, SBNO1, PPIA, CA12, EML4, ASAP1, PTBP2, SKI, AUH, CREB3L2,
NOL9, PDIA6, RPL38, PTPRK, SGMS1, ZCCHC10, TMED3, MED13L, UQCC1, TMOD3, ZNF280D, FMNL2, FBXL17, RPL8, RBM23, PKN2, CELF1, TBL1XR1, TP53I3, GOSR1, ARMH3, TXN2, AP3B1, ZFP36L2, GMDS,
NUDCD3, PCNX1, LAMP2, RARS1, CHD3, DOCK1, TRAPPC12, AAK1, ARHGEF28, FAM222B, ABR, VTI1A, MBTD1, ANAPC5, UBE2R2, RPS29, RBFOX3, ZMYM2, TMBIM6, HUWE1, UBXN4, POLK, CD46, KPNA4, ITSN2,
GOLGA4, INTS2, NCEH1, BAZ2B, GPCPD1, CAMK1D, JMJD1C, MFSD12, NAV3, FHIT, BRD4, SYNRG, SENP6, ARHGAP11B, NUP98, FBXW11, PLD3, PPP6R2, SMIM14, ARHGAP26, GNB5, SLC25A21, SOAT1, PLD5, ATRN,
TCF20, NDUFS6, RHOQ, BNIP2, RALGAPA1, ABTB3, AATF, MRPS27, FAF1, MOGS, RASA2, GCC2, CSTPP1, TGFBR2, FXN, ANAPC11, CHMP2B, HNRNPUL1, CMSS1, CNTLN, CTSD, ANXA7, HSPA5, CCNYL1, ACAP2,
GOLGB1, BBX, PAPPA, RORA, PPP1R21, RPL37A, LAMB1, KDM5A, CEP290, HSPD1, KHSRP, KPNA1, ST3GAL1, SH3RF1, BMPR1B, TPM3, MLLT3, UBE2D2, KATNIP, RPS8, CLASP2, CALU, TOP6BL, RAB11FIP3, ZFHX3,
RNF145, VPS53, RPL23A, THRAP3, PPP2R3C, USP36, CRADD, RPS27, IGFBP3, HSP90B1, RPL18, TULP3, BICC1, PARD3, SRP72, NFATC2IP, TNRC18, FNBP1, MLEC, PPP2R5E, SMG1, ESF1, CBFB, FN1, SETD5,
CSNK1D, DNAJC1, CWC27, FMN1, HDAC8, ANXA11, RPS5, JADE1, HSF1, WAPL, SMC1A, KIF13B, SPPL2A, POLR1A, TANC2, PM20D1, TNS3, ILKAP, UBE2O, DCDC2, GNS, PCDH9, RBM39, NLN, DSCAM,
RAI14, C5, OGFOD1, SLC3A2, KLHL18, THRB, RPS18, SLC45A4, PLEC, BCL2L1, MIA3, RIC8B, ACTG1, ARPC2, TTC28, TTLL10, ERBB3, PPIG, THSD4, NR3C1, MCU, TOP2A, AGR2, ALS2, RBM14-RBM4,
KANK1, YWHAQ, IER5L, PTER, TPR, OSBPL10, ERC2, FNDC3B, PTPN2, HERC4, ST3GAL3, MORF4L1, MUC5AC, ATXN3, UBR5, PSEN1, SMYD3, STK32B, SERPINB6, ARL8B, PARN, KIF14, GALNT11, ABCB7
